Organism: Homo sapiens
Source: Enrichr library LINCS L1000 Chem Pert
Set type: genes differentially expressed after treatment with a drug or compound
Resource: https://clue.io/

Up-regulated or higher (48):
CDC27, C1orf35, BLOC1S1, MYDGF, ARL4C, CPN2, CERS4, ARMCX6, DKK3, ANK2, WIPF2, IKBKE, DEFB1, ADSL, CD55, ARL6IP4, CACNB1, SYK, HEATR1, XBP1, AMDHD2, APBA1, HTR5A, ATXN7L1, ASGR2,
CXCL13, GJD2, DNAJA2, BAHCC1, C19orf53, ACSF2, CTNNAL1, ARMH3, BAHD1, GATD3, ARHGAP28, GNA11, APOC4, CDC40, ATG3, BAIAP2, BMP10, GRID2, HEMK1, CLN8, RPAP1, FAM149B1, AFF1

Down-regulated or lower (44):
- HAVCR1 (hepatitis A virus cellular receptor 1)
- ADGRE5 (adhesion G protein-coupled receptor E5)
- ERLIN1 (ER lipid raft associated 1)
- TGFB2 (transforming growth factor beta 2)
- NREP (neuronal regeneration related protein)
- RAP2A (RAP2A, member of RAS oncogene family)
- NPAS2 (neuronal PAS domain protein 2)
- PMP22 (peripheral myelin protein 22)
- FZD9 (frizzled class receptor 9)
- KAZN (kazrin, periplakin interacting protein)
- NOX5 (NADPH oxidase 5)
- NUP188 (nucleoporin 188)
- CALU (calumenin)
- TG (thyroglobulin)
- HUS1 (HUS1 checkpoint clamp component)
- DSN1 (DSN1 component of MIS12 kinetochore complex)
- NPBWR2 (neuropeptides B and W receptor 2)
- DTNA (dystrobrevin alpha)
- CPNE3 (copine 3)
- SYNRG (synergin gamma)
- PMVK (phosphomevalonate kinase)
- CRIPT (CXXC repeat containing interactor of PDZ3 domain)
- C5orf22 (chromosome 5 open reading frame 22)
- CMPK1 (cytidine/uridine monophosphate kinase 1)
- CNOT6 (CCR4-NOT transcription complex subunit 6)
- RBM12B-AS1 (RBM12B antisense RNA 1)
- FLJ11292
- LARP1 (La ribonucleoprotein 1, translational regulator)
- NEUROG3 (neurogenin 3)
- DBI (diazepam binding inhibitor, acyl-CoA binding protein)
- CARHSP1 (calcium regulated heat stable protein 1)
- CEP350 (centrosomal protein 350)
- BMPR1A (bone morphogenetic protein receptor type 1A)
- LINC00115 (long independently transcribed non-coding RNA 115)
- BDH2 (3-hydroxybutyrate dehydrogenase 2)
- HCN2 (hyperpolarization activated cyclic nucleotide gated potassium and sodium channel 2)
- NOX4 (NADPH oxidase 4)
- PREPL (prolyl endopeptidase like)
- EAF2 (ELL associated factor 2)
- GMFB (glia maturation factor beta)
- NAV2 (neuron navigator 2)
- CENPC (centromere protein C)
- C11orf68 (chromosome 11 open reading frame 68)
- GNG5 (G protein subunit gamma 5)

Set: CPC002 HCC515 24H-sto-609 acetate-10.0
